# CRCGN014_HEPG2_24H:E24

Organism: Homo sapiens
Source: Harmonizome dataset Carcinogenome Chemical Perturbation Carcinogenicity Signatures
Set type: small molecule perturbation
Association: gene-small molecule perturbation associations by differential expression of gene following small molecule perturbation
Measurement: gene expression by L1000 assay

aspirin 39.8 um perturbation at 24 h in HEPG2 (Carcinogenome)

Increased expression (21):
- ST3GAL5 (ST3 beta-galactoside alpha-2,3-sialyltransferase 5)
- NR1H2 (nuclear receptor subfamily 1 group H member 2)
- INPP4B (inositol polyphosphate-4-phosphatase type II B)
- SFTPB (surfactant protein B)
- RELB (RELB proto-oncogene, NF-kB subunit)
- ABCC5 (ATP binding cassette subfamily C member 5)
- UBQLN2 (ubiquilin 2)
- MOK (MOK protein kinase)
- JADE2 (jade family PHD finger 2)
- ANO1 (anoctamin 1)
- C2CD2 (C2 calcium dependent domain containing 2)
- CIAO3 (cytosolic iron-sulfur assembly component 3)
- P4HTM (prolyl 4-hydroxylase, transmembrane)
- STIMATE (STIM activating enhancer)
- ATP11B (ATPase phospholipid transporting 11B (putative))
- KLHL9 (kelch like family member 9)
- NUDT9 (nudix hydrolase 9)
- PRR15L (proline rich 15 like)
- CXCL2 (C-X-C motif chemokine ligand 2)
- PFKL (phosphofructokinase, liver type)
- MAPKAPK5 (MAPK activated protein kinase 5)

Decreased expression (10):
ZNF586 CASP7 FASTKD5 CDC20 FBXL12 TWF2 LDHD ATP6V0B SLC35F2 REEP5
